# NLS144 Changed Genes In Cerebellum Of S25 HD Mice GSE3248

Organism: Homo sapiens
Source: Enrichr library HDSigDB Human 2021
Set type: gene signatures collected for Huntington's disease research
Resource: https://www.hdinhd.org/

Genes (96):
ACAA2, ACTB, ALCAM, ATL2, ATP2A2, ATP2A3, ATXN10, B2M, BASP1, BDNF, BTBD3, C1QA, C1QB, C1QC, CA8, CACNA1G, CALB1, CAMK4, CASP3, CBX4, CCDC28B, CCK, CCN2, CD200, CD53,
CERK, CIDEA, COL18A1, CREG1, CRHR1, CTSS, CTSZ, DOC2B, EOMES, ERP29, FAM107B, FAM117A, FGF7, GFAP, GJB6, GRID2, HOMER3, HPCAL1, ID2, IGFBP5, INPP5A, ITPR1, KCNA6, KCNK2, KCTD12,
KITLG, LINC02210-CRHR1, LRRN1, LY86, MT1X, MT2A, NAB2, NPTX1, NR4A2, NSG1, OGN, PATJ, PCP2, PCP4, PDE9A, PDIA6, PDPN, PDXDC1, PDXDC2P, PGRMC1, PLEKHO1, PPP1R17, PRKCG, PRL, PSME1,
RASL11B, RFLNB, RGS8, RMDN3, RNF11, RNF19B, RYR1, RYR2, RYR3, SEMA7A, SLC1A6, SNRK, SOX11, SPTBN2, SYCP1, TMEM119, TYROBP, UCHL1, WTAP, YWHAH, ZDHHC14

Study: GSE3248
